Silenced gene: VWCE
Species: Homo sapiens
Database: CM4AI KOLF21J CRISPRi Gene Perturbation Atlas, Harmonizome

Up-regulated genes (248):
SERINC4 PHOX2A KRT86 CARD18 SMIM17 PDYN EFCAB3 ART4 HSPB2 GPR17 GATA2 SEC14L6 ALKBH4 FLYWCH2 B4GALNT1 NT5C3B WNT9B KRTAP5-7 ZCCHC14 HMX3 HSD17B13 TGDS NT5DC4 ELP1 SLC9A3
RAD51AP2 HNRNPR CTXND2 PRPH IHO1 BRME1 CDH18 SLC24A5 ARHGDIG TBC1D21 NFIX DCLRE1B LYPD5 SORL1 CASR WNT10B C19orf38 LOC124903233 CSMD3 ZC2HC1B BHLHE40 PRR35 CFAP99 ENPP3 ACSM5
PTH2 MGP TMEM196 SLC17A5 FAM222A DUOXA1 RAB7B GAS1 PCDHGB4 KRCC1 SCNN1D SPAM1 SIGLEC5 SLC25A45 TSKS CARD9 TMEM271 TMEM275 CFB AOC1 BHLHA9 GABRG1 SBSN SPRR2A CAPN3
SLC6A18 CD9 LHX1 PTGS1 GJB2 PRR15L IMPG2 SLC2A9 TAS2R46 CCDC154 SOWAHD TEX36 SLC5A9 SMIM38 CT47B1 BUD31 PRCP S100A2 ALPK2 SMLR1 ADA SPATS1 MS4A14 EBF4 SKOR2
NWD1 FOXJ1 CDC42EP2 QPRT CFAP65 GBP6 EPHA5 GDPD4 CYP1A1 TMEM225B VSTM5 ATP2B3 EMP1 PTPN7 TAS2R41 OR2A5 TAMALIN CAVIN3 PRRT1B TRPC5OS LPAR4 ADGRD1 PDILT PLIN1 TM4SF1
PGAP4 PHF10 WIF1 P2RY13 TXLNB ZNF706 SNX13 SOFU1 SNTG1 GABRB2 ENTPD2 ACKR1 CNKSR2 DMP1 WDFY4 FAF2 C10orf105 THPO OPRL1 SEC22A IL5 CD53 PRTN3 IGIP TEX13C
TBX20 CRYBB3 PDCL2 CD69 CDRT15 PI15 SARAF ANKRD33B KCNG2 HEPHL1 GOLGA8K BAHCC1 LAMP3 KRT77 XCL2 KIF1A NXPH4 IL27 ENTREP3 COL19A1 DNAAF6 SLC35D3 OXGR1 NUTM2A GOLGA7B
CACNG3 RBM12B SSH1 MDFIC2 EPPIN POU4F1 AGTR1 CNN3 AMBN BMP5 PARVG GLIPR1L2 USP50 GH2 ACSL3 PTPRB PTPN22 SERINC2 DRP2 DUSP29 TIGD4 BATF3 H1-6 ATCAY ITIH6
CLEC4C OLFML1 TMPRSS4 VCX3B ROM1 DST RPH3A RNF113B HSPA14 ZNF467 ADAMTSL5 AREG ESPNL NACA2 UPK1B FBXO47 ATP11A STMND1 UBE2L6 RIIAD1 TMIE GSTT2 KRTAP5-11 MBOAT4 SPAG8
ZNF98 GIPR CMTM5 ADGRA2 IFT88 MAGEA2 SGCA RRAD TCIM PPM1J DNAI7 MYBPHL ACTA1 ARHGEF40 CAGE1 DIRAS2 BEGAIN IL1R2 TPX2 SPMIP3 SPDYE11 CHRDL2 C1QTNF7
